Organism: Homo sapiens
Source: Enrichr library HDSigDB Human 2021
Set type: gene signatures collected for Huntington's disease research
Resource: https://www.hdinhd.org/

Genes (753):
ABCF1, ABI1, ABI2, ABI3BP, ABL2, ABLIM2, ACAP2, ACAP3, ACAT2, ACTN4, ACVR1C, ADCY5, ADD1, ADD2, ADORA2A, AEBP2, AFF3, AGAP2, AGAP3, AGFG2, AGO2, AGO4, AHCYL1, AHDC1, AHNAK,
AJM1, AKAP5, AKAP6, AKAP9, AKT2, AKT3, ANGPTL2, ANKRD11, ANKRD13A, ANKRD17, ANKRD33B, ANKRD35, ANKS1B, ANO3, AP1AR, AP1S1, AREL1, ARF3, ARHGAP20, ARHGAP32, ARHGAP33, ARHGEF9, ARID3B, ARK2C, ARL15,
ARPP19, ARPP21, ARRB1, ASH1L, ASS1, ATF6, ATF7IP, ATG13, ATL2, ATOH8, ATP1B2, ATP2A2, ATP2B1, ATP2B2, ATXN1, AUTS2, BAG5, BAIAP2, BANP, BCL11B, BCL2, BCR, BRAF, BRD4, C8orf44-SGK3,
CACNA2D3, CACNB1, CACNB2, CACNB3, CACNG2, CACNG3, CACNG4, CALM1, CALM2, CALM3, CALN1, CAMK1D, CAMK2B, CAMK2N1, CAMK4, CAMKK1, CAMKK2, CAMKV, CAMSAP1, CAMTA2, CAP1, CARM1, CBFA2T3, CBX6, CCM2,
CCND2, CCNG2, CCNK, CCNT2, CD4, CDH4, CDK13, CDK17, CDK19, CDK5R1, CDK5R2, CDK7, CDKL5, CDKN1A, CEBPA, CELF1, CELF3, CELF5, CEP104, CEP126, CEP128, CHD4, CHN1, CHST1, CHTF8,
CIART, CIC, CIPC, CIT, CKB, CLEC16A, CLSPN, CLVS1, CNR1, CNST, COBL, COCH, COPG1, CORO2A, CORO2B, CPLX2, CPNE2, CPNE9, CRACDL, CREBRF, CRIP2, CRTC1, CRY1, CRY2, CTNNA1,
CTNND2, CTTNBP2, CTXN1, CX3CL1, CXXC5, CYFIP2, CYLD, DAB1, DAB2IP, DACH1, DAGLA, DAPK1, DAZAP2, DBP, DCAF17, DCAF6, DCAF7, DCLK1, DDI2, DDIT4L, DDN, DDX17, DDX6, DEK, DENND11,
DERPC, DGKB, DGKZ, DGLUCY, DIRAS2, DLG2, DLG4, DLGAP2, DLGAP3, DMTN, DNAI4, DNAJB4, DNAJB5, DNAJC2, DNAJC8, DNMT3A, DOCK3, DOCK4, DPP8, DPY19L3, DRD1, DRD2, DUSP1, DUSP14, DUSP18,
DUSP3, DUSP6, DUSP7, DUSP8, DYM, EFNB3, EGR1, EGR2, EGR3, EGR4, EHMT2, ELMO1, EML1, ENC1, EPB41L1, EPYC, ERC2, ERCC6, ERF, ETNK1, ETV5, ETV6, EYA1, FAM110B, FAM120A,
FAM163B, FAM168A, FAM168B, FAM184B, FAM219A, FAM43A, FAM53B, FBXL16, FBXL3, FGFR1OP2, FHIP2B, FLYWCH1, FMNL1, FOXG1, FOXK2, FOXO1, FOXO3, FOXP1, FPGT, FRMD4B, FSCN1, G6PD, GAREM1, GAS7, GASK1B,
GATAD2B, GCC2, GFOD1, GIT1, GNA11, GNAO1, GNB5, GNG7, GPCPD1, GPD1, GPM6B, GPR155, GPR26, GPR6, GPR83, GPR88, GPRIN3, GPT2, GPX6, GRAMD1B, GRIPAP1, GRM4, GRM5, GSG1L, GSK3B,
GUCY1A2, GZF1, HACD2, HDAC11, HDAC5, HDAC9, HECW2, HIP1, HIPK1, HIPK4, HIVEP2, HLF, HMGN1, HNRNPUL2, HOMER1, HPCA, HPCAL4, HRAS, HRH3, HRK, HTR1B, HTT, ID4, IER5, IER5L,
IFI27, IFI27L1, IFI27L2, IL17RC, IMP4, IMPACT, INF2, INKA2, INPP4A, INPP5J, INPPL1, IPPK, IQSEC1, IQSEC2, ITGA9, ITPKA, ITPR1, IVNS1ABP, JADE2, JAK2, JCAD, JOSD1, JPH4, JUP, KALRN,
KAZN, KBTBD11, KCNAB1, KCNB1, KCNIP2, KCNIP3, KCNK2, KCTD1, KCTD17, KDM2A, KDM3A, KDM3B, KDM4B, KDM7A, KHSRP, KIAA0232, KIAA1217, KIAA1549L, KLF13, KLF9, KLHL2, KMT2A, KRT9, LDLRAD4, LIMCH1,
LINGO3, LMO2, LPCAT4, LRRC10B, LRRTM1, LSM14A, LYNX1, LYNX1-SLURP2, LZTS1, LZTS3, MAMLD1, MAP1A, MAP3K12, MAP3K3, MAP6D1, MAPK1, MAPK4, MAPK6, MAPK8IP1, MARK2, MAST3, MBD2, MBD6, MBNL1, MBNL2,
MCF2L, MCTP1, MDGA2, MEAF6, MED15, MEF2D, MIB1, MIDN, MINK1, MKRN1, MKRN4P, MLF2, MLLT1, MN1, MPP2, MPRIP, MRAS, MRPL48, MRTFB, MSL1, MTCL1, MTF1, MTPN, MTUS2, MXD1,
MXI1, MYH14, MYO18A, MYRIP, MYT1L, NAA50, NACC1, NAPA, NARF, NAV1, NAV2, NCKAP1, NDFIP2, NDRG4, NEBL, NECAB1, NEDD4L, NETO1, NETO2, NFE2L1, NGEF, NHSL2, NIN, NOL4L, NOMO1,
NOMO2, NOMO3, NPAS2, NR1D1, NR1D2, NR3C1, NR4A1, NR4A3, NREP, NRGN, NRIP1, NUS1, OSBPL8, OTUD4, P4HA1, PACS1, PACSIN1, PARD3, PARP1, PCP4, PDE10A, PDE1B, PDE4A, PDE4DIP, PDE7B,
PDP1, PDPK1, PDPK2P, PDXK, PDZD2, PEG10, PEG3, PELI1, PELI2, PENK, PER1, PER2, PER3, PFKFB3, PFN1, PGBD5, PHACTR1, PHYHIP, PIAS1, PICALM, PIK3C2B, PIM1, PIP5K1C, PITPNC1, PITPNM2,
PLCB1, PLCB3, PLEKHA5, PLEKHM1, PLK2, PLK5, PMEPA1, PNRC1, POU3F1, POU3F3, PPM1F, PPP1CA, PPP1CB, PPP1R12C, PPP1R16B, PPP1R1A, PPP1R1B, PPP1R37, PPP1R9B, PPP2R2A, PPP2R2C, PPP2R5A, PPP2R5D, PPP3CA, PPP3CB,
PPP3R1, PPP4R4, PPP6R1, PPTC7, PRIMA1, PRKCA, PRKCB, PRKCE, PRKCI, PRKCZ, PRPF19, PRR14L, PRRC2A, PRRT2, PSD, PSD3, PTCD1, PTK2B, PTMS, PTP4A2, PTPN11, PTPN5, PTPN7, PURA, PWWP2B,
R3HDM1, RAB15, RAB5B, RAB6B, RALGPS2, RAP1GAP, RAP2A, RAPGEF2, RAPGEF4, RAPGEFL1, RARB, RASD2, RASGEF1A, RASGRP1, RASL11B, RASSF3, RBFOX1, RBFOX3, RBM34, RBM39, RCAN2, RFLNB, RGS10, RGS12, RGS14,
RGS20, RGS4, RGS7BP, RGS9, RHOBTB2, RHOT2, RIC8B, RILPL1, RIN1, RIPOR1, RMND5A, RMND5B, RMRP, RNF111, RNF144A, RNF169, RNF40, RNF44, RNF6, RPRD1A, RPS6KA2, RPS6KA4, RPS6KA5, RRAGD, RUBCN,
RUNDC1, RUNX1T1, RYR1, S100A10, S100PBP, SBK1, SBNO1, SCN2B, SCN4B, SCRN1, SEC14L1, SEC16A, SELENOM, SEMA7A, SEPTIN11, SEPTIN3, SEPTIN5, SERTAD2, SESN3, SETD2, SFXN3, SGK3, SH2D5, SH3BGRL2, SH3BGRL3,
SH3RF2, SHANK3, SHISA2, SIK1, SIK2, SIK3, SIN3A, SIPA1L1, SIPA1L3, SKI, SLC25A23, SLC25A25, SLC41A1, SLC4A4, SLC6A8, SLC8A2, SLMAP, SMAD3, SMAD4, SMAP2, SMARCC2, SMARCD1, SMARCD3, SMG7, SMURF1,
SNRNP70, SNTB2, SOCS7, SORBS1, SORT1, SPATA13, SPATA2L, SPEN, SPRED1, SPRED2, SPRY2, SPTBN2, SREBF2, SREK1, SRF, SRGAP3, SRM, SRPK1, SRRM2, SSBP4, ST8SIA3, STC1, STOX2, STRN, STX1B,
SUPT6H, SYNDIG1L, SYNE1, SYNGAP1, SYNPO, SYNPO2, SYT2, SYTL5, TACC1, TAOK1, TAOK2, TBC1D20, TBC1D30, TBC1D8, TCF7, TDRP, TEAD1, TEF, TESC, THRAP3, THSD7A, TIAM2, TJP1, TLE1, TLK1,
TLNRD1, TMEM114, TMEM263, TMEM64, TMOD1, TMOD2, TNIK, TNS1, TNS2, TOM1L2, TOMM70, TPM1, TPM2, TPPP, TRAK1, TRERF1, TRIM11, TRIM37, TRIM9, TSC1, TSPOAP1, TTC3, TTL, TTLL11, TTYH3,
TUBA4A, UBALD1, UBE2D3, UBE2G2, UBL3, UBN2, UBQLN4, UBTF, UBXN2B, UPF2, USF2, USP31, VAMP2, VPS26B, VRK1, VTI1B, VWA7, WIPF1, WIPF2, WIPF3, WNT8B, WWC1, YBX3, YPEL2, ZBTB10,
ZBTB11, ZBTB17, ZBTB18, ZBTB46, ZBTB7A, ZC3H12B, ZC3H12C, ZEB1, ZFHX2, ZFYVE28, ZHX3, ZMAT3, ZMAT4, ZMIZ1, ZMIZ2, ZMYND8, ZNF142, ZNF180, ZNF236, ZNF365, ZNF385A, ZNF532, ZNF609, ZNF664, ZNF706,
ZSWIM4, ZSWIM5, ZSWIM6

Gene set: Genes Down-Regulated In dSPNs Of zQ175DN Vs HdhQ20 PMID32681824
Study: PMID:32681824
